Organism: Homo sapiens
Source: Harmonizome dataset Carcinogenome Chemical Perturbation Carcinogenicity Signatures
Set type: small molecule perturbation
Association: gene-small molecule perturbation associations by differential expression of gene following small molecule perturbation
Measurement: gene expression by L1000 assay

Increased expression (18):
LCN2, GFOD1, EGF, INPP4B, TBP, P4HTM, UBQLN2, PRR15L, RRS1, CDPF1, BAMBI, NUDT9, CHN1, PEX11A, CYB561, ADAT1, GSTZ1, PLSCR3

Decreased expression (17):
- LDHD (lactate dehydrogenase D)
- PCNA (proliferating cell nuclear antigen)
- NT5DC2 (5'-nucleotidase domain containing 2)
- IARS2 (isoleucyl-tRNA synthetase 2, mitochondrial)
- RFC2 (replication factor C subunit 2)
- CCNB1 (cyclin B1)
- PKIG (cAMP-dependent protein kinase inhibitor gamma)
- OXA1L (OXA1L mitochondrial inner membrane insertase)
- CNDP2 (carnosine dipeptidase 2)
- PPP2R5E (protein phosphatase 2 regulatory subunit B'epsilon)
- TLCD3A (TLC domain containing 3A)
- SLC7A5 (solute carrier family 7 member 5)
- LSM5 (LSM5 homolog, U6 small nuclear RNA and mRNA degradation associated)
- TLR4 (toll like receptor 4)
- WASHC4 (WASH complex subunit 4)
- TXNDC9 (thioredoxin domain containing 9)
- IL19 (interleukin 19)

Gene list: CRCGN013_HEPG2_24H:J09
n,n-dimethyl-n'-[3-(trifluoromethyl)phenyl]urea 5.02 um perturbation at 24 h in HEPG2 (Carcinogenome)
